# Neratinib (maleate)_H4

Organism: Homo sapiens
Source: Harmonizome dataset Tahoe Therapeutics Tahoe 100M Perturbation Atlas
Set type: drug perturbation
Association: gene-drug perturbation associations by differential expression of gene following drug perturbation
Measurement: gene expression by RNA-seq

Neratinib (maleate) perturbation in H4 cell line (Tahoe Therapeutics)

Increased expression (100):
IGFBP3, COL6A3, AHNAK, VEGFA, PLEC, LOXL2, NFE2L1, NALF1, AGAP1, NDRG1, APP, HDAC9, BACE2, GBE1, NIBAN1, KCNMA1, PCBP2, COL5A1, ASPH, ZFYVE28, ANK2, SMAD3, ERO1A, MGAT5, ITGB3BP,
SDK1, ANKRD11, GRB10, CAPN2, CCPG1, STC1, XKR6, AUTS2, ITGA6, CANX, PTPRD, HLA-A, ZNF638, DTNA, FAM219A, SQSTM1, LAMC1, SH3PXD2A, EGFR, IMMP2L, MAST4, ITGA3, WWOX, MAD1L1, ITGA2,
PAPPA2, P4HA1, SEPTIN9, EXOC4, FMNL2, FLNB, GYS1, PPP1R15A, IFIT2, ANTXR2, RBPJ, MYLK, NCOR2, PFKFB4, MYH9, TPM3, PIEZO1, RUNX1, ENO2, STXBP1, FAM13A, FGF13, NPAS2, ADCY7, PCLO,
TNRC6B, UPP1, ANKRD36, NIBAN2, HOOK2, MTR, NAV3, SLFN5, PITPNC1, RNF213, MAFK, CALN1, ZNF160, GFPT1, TEAD1, ZNF395, ARHGAP21, MYCBP2, ABR, YEATS2, BHLHE40, AHNAK2, SEL1L3, KLF7, ABCA1

Decreased expression (100):
GAPDH, TMSB10, FN1, HSPA5, CXCL8, FTL, HSP90B1, EXT1, LOX, VCL, VIM, SEMA3A, IGFBP5, KYNU, SBF2, TGFBI, FNDC3B, CALD1, ALCAM, SLC7A11, RPL35A, PTMA, INHBA, RPS8, MT2A,
NUCKS1, RPS19, TPT1, HNRNPA2B1, TPI1, SLC38A2, SMURF2, CD44, RPL12, RPL11, TUBB, CLTC, RTN4, KCNQ5, B2M, CYP1B1, TIMP3, GOLGA4, TFPI, HSP90AB1, ZFAND3, RAB7A, RPL19, NABP1, DST,
POTEF, SPARC, NIPBL, ZSWIM6, RPL9, TUBA1B, RPLP2, PABPC1, SMC4, MON2, COPB1, TRA2A, MDM2, HDLBP, CCDC102B, ACTG1, MBNL1, MT1X, RPS6, RPS3, PSMD14, SERPINH1, TTC3, RPS21, RPS11,
CENPF, SETD5, COG5, STK17A, CD55, TPST1, NAP1L1, RPS24, RPS27A, MYSM1, RPL34, GNG12, ANLN, HNRNPH1, CALM1, PDE4D, TMEM263, MORF4L2, PMM2, RAB1A, YWHAE, PRSS23, RNF216, GARS1, RPL37A
